Gossypetin
Homo sapiens, Enrichr library LINCS L1000 Chem Pert Consensus Sigs

Set type: genes differentially expressed after treatment with a drug or compound
Resource: https://maayanlab.cloud/sigcom-lincs/#/Download

Up-regulated or higher (248):
TACC3, STEAP3, ENO1, PEG10, NLE1, CXCL9, PDSS1, MTHFD1, ASCL1, PLS3, AIMP2, FABP5, GTSE1, FZD4, WDR3, PLIN1, TMEM177, FAM120A, MDFIC, SGCE, TUBB4B, TUBG1, TNS3, SKAP2, DEK,
HOXC6, ITM2A, GINS2, DLGAP5, POLR2H, HADH, RIOX2, PLK1, ADSL, ARHGDIB, PBK, SLCO3A1, NUP85, XPO1, ADGRF5, GTF3A, RGS5, ROBO1, SERBP1, SNRPD3, APOLD1, EPHA3, CYC1, NPY1R, SNX7,
LCMT2, POLR2I, PARPBP, TFRC, MFAP4, PDE1A, FAM13A, IMP4, MRTFB, RBP4, SMC1A, GNL3, TBC1D9, GNAI1, SPC25, BUB1, CDCA4, PFAS, HMMR, IFRD2, VANGL1, NCAPH, GNG11, FASTKD3, CAD,
NOP16, TSR1, CRK, EPS8, POLA2, SFPQ, TFF1, UBE2G2, TOX3, SLIRP, SEMA3A, ZNF586, TRIP13, GOT2, ADIPOQ, ARMCX2, EDNRB, CXCL14, HEY1, MMD, ACD, ZWILCH, AP2M1, FRZB, PWP1,
CCND1, KIF23, TUBB2B, MRPL20, CXADR, RAD51, FAM216A, HSPA14, PLN, MEOX2, POSTN, SPRY2, MARCKS, IL13RA2, ELN, OLFM1, TWIST1, GAL, CCNA2, YME1L1, PSMA6, DCTPP1, PRIM1, TSPAN8, MRPL3,
SEMA5A, NR2F1, THAP11, LAGE3, PDGFD, TRHDE, IMPDH2, TYRP1, SPINK1, KPNA2, CDKN3, CORO1A, LMO3, AURKB, IFIT1, CRYBG1, TIMM10, POLG2, NUP93, NDN, TSPAN12, WWTR1, EMP2, MAL, OIP5,
CILP, DKC1, CD36, LOXL1, FABP4, CCK, TIMM13, TSLIG3A, GEMIN4, TXNDC9, CSE1L, GINS4, TSEN2, BEX1, LSM6, PFN2, PSCA, CRIP2, CNN3, CDK4, ELOVL6, MRPL15, PNO1, FAR2, PSIP1,
PAK1IP1, KCTD12, GSPT2, PUDP, SMARCA1, TUBB, MRTO4, TAGLN2, SRSF7, RFTN1, EXOSC4, SCG3, ISOC1, CDCA3, FBL, MCM10, DPYSL3, TMX1, GUCY1A1, PRMT5, TIMM8B, NEBL, MCM3, CDH6, BEX3,
POLE2, UBL4A, PPP1R14B, DLC1, RPA3, TMEM47, BMPR1A, LPL, DSCC1, FASTKD1, ADIRF, SHCBP1, EED, DNMT3B, ESD, ID1, ZEB1, NFIB, DCLK1, NETO2, NTS, FHL1, CPE, ELK3, CIDEA,
TFPI2, MRPS12, PRRX1, ID3, SRSF1, RFC3, AURKA, PPARG, ICAM3, ARHGAP29, CHRDL1, GEMIN6, PSMD2, KIF20A, HOXC10, B3GALNT1, UBE2E3, SNRPG, ALDOA, SRM, SLC25A32, HNRNPD, EIF5A

Down-regulated or lower (246):
BLNK HMOX1 MICB ASNS TPD52L1 PSAT1 CLEC5A EZR OLFM4 MS4A3 CSRP1 ENTPD4 LGR5 CYBB VLDLR FOSL2 SCGB1D2 GRN IFI27 S100A9 ZC3H11A TCAF1 BAG3 SAT1 DDIT4
XAF1 PRTN3 SLC7A11 CYP4F3 ACSM3 PKP2 S100A12 ELP1 CAPN2 FCGR3B TXNRD1 PIK3R1 AZU1 TPP1 PERP JUP SH3YL1 IRF6 EIF1 HERPUD1 PSEN1 GADD45A ARAP2 HBP1 RESF1
ALDH3A1 HSPA13 ISG20 PLAUR NCOA3 SERPINB1 IKZF1 PEG3 CTSL YPEL5 STC2 NEU1 KLHL2 CDK7 PDIA4 HLA-DQA1 DNAJB9 MX1 FUCA1 SLC1A4 SCGB2A1 GPATCH8 NBPF10 CD163 SIK1
ATF4 PPP1R15A RNASE1 SULT1A1 CXCL8 TXNIP EML2 TAGLN CRISPLD2 LEF1 IGFBP2 ABHD4 OPN3 RASGRP1 MAP1LC3B HECA GSDMB TGIF1 GABARAPL1 MPP1 GABRP CLCN3 ECM1 WT1 GCNT1
BRD4 IGF2BP3 NAMPT S100A11 WIPF2 HSPA5 SLPI OSER1 AKR1C3 COL4A5 PBXIP1 CITED2 SERPINH1 SULT1A2 DST SERINC5 HTATIP2 NPC1 TNFSF10 ALOX5AP TUFT1 TRIB3 MMP11 TIPARP MYB
TSC22D3 LRP10 CTSB MCOLN1 ME1 ANXA3 JUND GADD45B VEGFA TPST2 PRG2 CXCL1 SRGN PTP4A1 HOMER3 KRT6A MVP CD14 PTCH1 SCPEP1 UFM1 KRT16 COBL NDRG1 ATP6V1D
DNAJB1 AQP3 FGF9 P4HA2 LTF SLC3A2 RNASE2 KDM5D CD55 DDX3Y DDIT3 RBP1 S100P RCAN1 ADM AKAP9 APOD PROM1 KDM7A RTN3 EYA2 ARHGEF2 EPHX1 BRD2 CCL2
NOP53 NFATC3 ATF3 G6PD NRCAM DLK1 ALDH2 CRISP3 ADCY7 IFI6 ALOX5 ELANE FTH1 IL6 AKR1B10 COL18A1 EIF1AY MUC5B SERINC3 TLR1 IRS2 LCN2 DUSP5 KRT5 SLC7A5
WLS ZFP36 BLVRB ABHD3 MAGEB2 TCN1 GPR65 STAR CDKN1A DSP CYP1B1 S100A8 SLC2A1 PSAP CSTA HSD17B6 RHOB MSX1 FOXO4 TXNL4B KRT23 NT5E KLHL24 PMP22 KRT6B
NPC2 SQSTM1 GLUL SELENOP SORBS2 LMO4 HSPA6 SECISBP2L NUPR1 EDEM1 KRT13 ENO2 ALDH1A1 GCLC SLC2A3 FOXO1 NUCB2 GLRX SCGB2A2 BTG1 CLEC11A
